Gene list: BRD-A46186775_HYDROCORTISONE PHOSPHATE TRIETHYLAMINE_A549_6.0_h_10.0_um
Species: Homo sapiens
Database: Harmonizome dataset LINCS L1000 CMAP Signatures of Differentially Expressed Genes for Small Molecules
Set type: small molecule perturbation
Association: gene-small molecule associations by differential expression of gene following small molecule perturbation
Measurement: gene expression by L1000 assay

Increased expression (46):
1060P11.3, ACSL1, ALDH1A3, ALOX5, CCL18, CCND1, CD24, CD52, CDKN1C, CES1, CPM, CRIP1, CYP1B1, DUSP1, EFEMP1, EFHD1, EIF1AY, FAIM, FCER1G, FKBP5, FOS, FRY, GADD45B, GATA2, IL1R1,
INHBA, ITGBL1, KLF2, LAMB1, LTF, MET, NFKBIA, NUPR1, PLAAT4, RTN3, S100A2, SCGB2A2, SERPINE1, TFAP2B, TNS1, TPP1, TSC22D3, TXNIP, VCAN, ZBTB16, ZFP36

Decreased expression (28):
AMPH, BZW2, CBR3, CCL2, CD58, CLDN10, CLTB, CXCL10, CXCL11, CXCL8, DNAJB6, FOSL1, HSPA8, IFRD2, MYOF, PFKP, PLEKHA5, PLK2, RPL38, RPS11, SLC12A2, SLC35F2, SMAD3, SPARC, SPRY1,
SPRY2, TSPAN8, TUBB2A
